PRLHR knockdown 96h HT29
Homo sapiens, Enrichr library L1000 Kinase and GPCR Perturbations

Set type: genes differentially expressed after knockdown, knockout, mutation or overexpression of the named gene
Resource: https://clue.io/

Up-regulated or higher (300):
A2M, ABCB1, ABHD14A, ABO, ACADSB, ACRV1, ACSL3, ADAM22, ADAM30, ADARB2, AGTR2, ALMS1, ALPL, AP5Z1, APOE, ARHGEF17, ARL5A, ASIC1, ATIC, ATP6V0A4, BAG1, BARX2, BBS9, BIRC2, BRS3,
BTG3, C1orf105, C22orf31, CACFD1, CACNA1F, CACNA1I, CACTIN, CCDC7, CD22, CDH7, CDK7, CDK9, CDYL, CEACAM3, CEACAM6, CEMP1, CEP131, CETN1, CFAP74, CFHR5, CHRNG, CIAO1, CIRSR, CLCNKB, CLDN9,
CNPPD1, CPSF6, CPVL, CROCC, CRYBB3, CSNK1D, CSTF2, CTAG2, CYP11B2, DENND2D, DGCR11, DHRS7, DHX38, DNAJB12, DNAJC4, DNM2, DOLPP1, DOP1B, DSCAM, DUSP9, DUX4L8, EEF1A1, EFR3B, EHMT1, EI24,
ELK1, ELL, ELSPBP1, EPS15L1, FARS2, FASTKD2, FBLN2, FCER2, FERRY3, FGF12, FGF22, FKBPL, FNBP1, FTCD, FXN, GDAP2, GDF11, GEMIN7, GFER, GJD2, GLP2R, GML, GNB1L, GNL1, GNL2,
GPR137, GREB1L, H2AC4, HDLBP, HHEX, HLA-DOB, HOXB5, HPSE2, HRG, HS3ST3B1, HTR7, IBA57, IFIT1, IGF2BP3, IKZF5, ITGAX, ITGB3BP, KCNC3, KCNJ5, KCTD17, KIF5A, KIR2DL1, KLHL28, KRT3, KRT33B,
KRT38, KRT9, LARS2, LETM1, LILRA3, LIMA1, LIN37, LINC00597, LLGL2, LOC100287483, LOC92249, LPIN1, LPO, MAPK8IP1, MAPKAPK2, MAS1, MC2R, MEF2D, MISP, MPHOSPH10, MSI1, MSRA, MTA2, MTMR10, MTMR14,
MTSS2, MUC8, MUSK, MZT2B, NABP2, NAV3, NECTIN1, NELFA, NGDN, NIPAL2, NTRK3, NUDT13, NUDT7, NUMA1, NXPH4, OPRL1, OR10C1, OR1F1, OR2H1, OR7A5, OSBPL7, PART1, PCDHGA1, PDCD2, PDCD4,
PDE6A, PDE7B, PDX1, PEX16, PFKFB1, PFKFB4, PHACTR1, PIAS3, PIK3C3, PKIG, PLEKHA2, PMS2P3, PNMA3, POFUT2, POMT2, PON1, PPDPF, PPFIBP2, PPIA, PPIL6, PPRC1, PRKAG2, PRPS1, PRX, QPRT,
RAB40C, RABEP2, RABL6, RACK1, RANGAP1, RBM41, RBMS3, RDH8, REG1B, RETREG3, RGSL1, RING1, RNF126, RORB, RPL13A, RPL13P5, RPL18, RPL39, RPS12, RPS23, RPS27, RREB1, RRP12, RRP9, S100A11,
SCN10A, SEC23IP, SEPTIN2, SERPINA3, SIGLEC8, SIM2, SIRPB1, SIX5, SKA1, SKP2, SLC22A7, SLC25A1, SLC25A10, SLC26A1, SLC26A2, SLC35E1, SLC6A9, SMARCA1, SMG6, SMYD3, SP110, SPAG11A, SPP1, SSX3, STXBP5L,
TACC1, TACR1, TAF9B, TAOK3, TBC1D13, TBX2, TBX5, TCP11, TCTN3, THOC6, TMEM123, TMEM161A, TMEM184C, TMEM33, TNR, TOM1L2, TONSL, TRAC, TRAPPC3, TRIP11, TRPC7, TRPV5, TSEN2, TSPY1, TSR2,
TUBA8, TUBBP5, TUSC2, TXNRD2, USB1, UTP3, WDR70, WIZ, WNT6, WWOX, XAB2, XPOT, YLPM1, ZBTB5, ZCWPW1, ZFP36L1, ZKSCAN5, ZNF185, ZNF205-AS1, ZNF324B, ZNF350, ZNF408, ZNF446, ZNF550, ZWILCH

Down-regulated or lower (300):
AGER, AKIRIN2-AS1, ANK2, ANKRD1, ANKS1B, AP4E1, APC2, APPBP2, ARHGAP26, ARMCX4, ASPA, ASPHD1, ATP1B4, AVP, B3GALNT1, B9D2, BCL2, BICRAL, BPESC1, C11orf58, C1orf116, CAAP1, CACNA1A, CADPS, CALM1,
CATSPERB, CAVIN3, CCDC87, CCT3, CD4, CDIP1, CDK11A, CDK20, CDY1, CELA2A, CELF3, CENPA, CENPT, CEP104, CGGBP1, CHD7, CHMP2B, CMKLR2, CMPK1, COL4A4, COLEC10, COQ8B, CPM, CPNE7, CPS1-IT1,
CSRP1, CTAGE11P, CTDNEP1, CTRL, CYB561, CYP27A1, CYTL1, DCAF15, DCK, DDRGK1, DESI2, DGCR8, DHX34, DLEU1, DLG2, DLGAP1, DOT1L, DRC8, DUSP3, DYNC2LI1, E2F1, EFCC1, EGFL7, EIF3F, EIF4G2,
EIF5, EMSY, EN2, EPM2A, EPS15, ETV7, EWSR1, FAM13C, FAM149B1, FAM224A, FAM66D, FAM89B, FCF1, FFAR3, FGF16, FICD, FLII, FN1, FOXN1, FOXP3, FOXRED2, FRY, FSHB, FSTL3, FUBP1,
FUT9, G3BP1, GABBR1, GGA3, GK, GLB1, GLRB, GMEB2, GNPDA1, GON4L, GOSR2, GPATCH2L, GPR162, GPR3, GPR85, GRIN1, GRM1, GTF2E2, H3-3B, H3-4, H4C4, H4C7, HACD3, HERC3, HEXA-AS1,
HNRNPDL, HRH4, HSD17B14, HSPA8, HTR1A, IAPP, IFNA5, IL12B, IRS4, IST1, ITM2B, KIAA1661, KIF21B, KIF24, KIFBP, KLHL11, KLHL22, KLK14, KNL1, LGALS13, LIN7B, LINC00574, LINC01963, LOC157627, LOC51145,
LRRC3, LSM3, LUC7L2, LYZL6, MAB21L1, MAP3K10, MAP3K5, MAP3K6, MAP3K7, MBD4, MCF2L2, MCM6, MFN1, MGC13053, MIP, MITF, MLNR, MOBP, MORC1, MORF4L1, MOS, MROH9, MRPL13, MRPL52, MRPS2,
MTHFD2L, MTO1, MYEF2, N4BP2L1, NAALADL1, NDUFA3, NDUFC2, NGRN, NLE1, NME8, NPC1, NPDC1, NRF1, NSL1, NT5DC3, NUP85, OGFRL1, OPRD1, OVOL2, PALS2, PAPPA, PBRM1, PCNA, PDE6C, PDLIM5,
PDS5B, PEAK1, PGAM2, PHTF1, PITPNB, PITX3, PLAAT1, PLEKHH3, POLA1, PPP2CB, PPY2P, PRKD1, PRR14, PRRG2, PRSS53, PSMA1, PSMF1, PUF60, PURG, PYGO1, RAB1B, RAB5IF, RBPJL, RER1, RFNG,
RFPL3S, RGR, RNF138, RPL3L, RPS10, RPS4X, RUNX1, RUSF1, SALL2, SCNN1A, SEC31B, SEMA4A, SEPTIN11, SKP1, SLAMF7, SLC25A22, SLC28A3, SLC5A6, SMARCD3, SNX15, SOX30, SPATA1, SPCS3, SPO11, SRSF10,
SSR4, STX11, SUV39H1, TAF7L, TALDO1, TARDBP, TDRD3, TEP1, TGM2, THAP9, THEM6, THRA, TMEM176A, TMEM222, TNIP1, TOGARAM1, TPM1, TPT1, TPT1P8, TRO, TRPM2, UBE2D3, UTP18, VDAC1, VPS35L,
VPS72, VSIG10, WDTC1, WNT2, WSB2, XRCC4, YIPF4, ZC3H3, ZFTRAF1, ZKSCAN4, ZMYM1, ZNF133, ZNF140, ZNF174, ZNF214, ZNF250, ZNF257, ZNF264, ZNF304, ZNF415, ZNF471, ZNF549, ZNF623, ZNF771, ZNF780B
